Organism: Homo sapiens
Source: Enrichr library LINCS L1000 Chem Pert Consensus Sigs
Set type: genes differentially expressed after treatment with a drug or compound
Resource: https://maayanlab.cloud/sigcom-lincs/#/Download

Up-regulated or higher (244):
LAPTM5, XPO7, CXCL14, MFAP4, PITX1, PPP2R5E, SLITRK5, ANK2, SYNM, PLN, SRPX, FABP1, DPYSL3, ALB, FBLN1, PEG10, TMOD1, PBX3, PIEZO2, EDNRA, TXNL4B, RFTN1, AFP, CORO1A, NUAK1,
CELF2, HEY1, PRPH, PPP2R5C, FABP7, SPINK1, ACTC1, NID1, GM2A, GPC4, GPX2, NOL3, PTN, PCLO, DYRK3, GTPBP8, MARCKSL1, STEAP3, CHGB, SLC39A14, ETS1, PTGER4, A2M, COL14A1, PLXNC1,
DUOX2, JCHAIN, PLK2, HNMT, G3BP2, KHDRBS3, INHBE, PCDH17, MAP1B, SPOCK1, CPE, WDR7, RGS1, CD200, NCAM1, PLXDC1, GPR35, DDX3Y, MRPL3, L1CAM, SQLE, MBP, STK10, SPRY4, TIMM17B,
MYL4, TENT5C, NES, RNF128, ANOS1, RNF103, FKBP10, VASH2, PHACTR2, SIRT3, RPL26L1, ENOPH1, HMGB2, PEBP1, SLCO2A1, SLC7A1, PDLIM3, NEBL, GAP43, CEACAM7, NEFH, MAN2A1, GMFG, STMN2, REEP1,
SCG2, HSD17B2, FABP5, PPP1R13B, CXCL12, DNAJC6, RPS4Y1, TXNDC9, FUT8, CREB3L1, USP6NL, HPRT1, ARHGAP45, CDH19, BEX3, MGST2, LDB3, SAMSN1, HIGD2A, ADAMTSL3, ASPN, GEM, GATM, TMEM176B, LGALS3BP,
PPP2R2B, HSPB8, SUPV3L1, FZD7, TESC, PAFAH1B1, UBE3B, KIF1A, HAT1, TUBB2B, TMEM255A, KCNN2, TLK2, RFC2, GTF2IRD1, PDGFD, FAM162A, CASP3, DNAJC12, PCSK1, DCN, PLPPR4, USP13, KBTBD2, FBXL12,
ZNF589, TYRP1, HLA-DPB1, CLTB, C3, ACAT1, COX7C, ATP10B, ASXL2, SNX7, WFDC1, NR2F1, ACTG2, GAL, AGT, CRABP1, LUM, FGG, MYH11, ANXA6, PCCB, MXRA5, MRPS28, SEZ6L2, SERPINE2,
ISOC1, PLAC8, MOXD1, TMEM176A, GCH1, TENM3, PNMA1, EPB41L3, DHCR24, KIF14, ISL1, ROBO1, SMARCA1, IL13RA2, STC1, GREM1, CNN1, CAND2, CD93, MCTP1, ARG2, SELE, RGS5, RET, ATP8A1,
RAD51C, PCSK1N, MATN2, IL33, CANT1, GNAS, ATP6V1D, ZMYND8, TIMM9, THBS2, STMN4, ATP2A2, HGF, OXTR, SUB1, LAMB1, HSPA13, JAM2, DACH1, NUCKS1, ABAT, MFNG, RPL36, FAM117A, RBP1,
DLC1, SOX11, SEMA4C, KDM5D, EIF1AY, COLGALT2, BCAS3, SLC2A10, BMP7, NEFM, PDZD2, SYT11, HMGCS2, SPINK5, PTPRZ1, SORBS1, RTN2, CDC34, SELENOP

Down-regulated or lower (248):
ZNF226, KRT19, PIR, RNASE1, MYBL1, CAPN2, CYP1A1, EMX2, NPR2, SLPI, ZNF185, PGD, MAGEA6, DHRS3, NT5E, ALDH1A1, RAMP1, TES, HLA-DMB, GZMB, RIN2, EMP1, ITGB1BP1, KDM6A, CAV1,
CSTA, ID4, SLC4A4, CHI3L1, MGAM, DENND2D, EFNB2, TM4SF20, TIMELESS, GRB14, AQP9, SDC4, LTBP2, KRT17, CASP2, HOXB2, HDAC7, CITED2, KRT7, NQO2, GABARAPL1, PRAME, MMP9, TXK, NRIP1,
ORMDL2, WNT5A, NFATC3, MT1X, CYB5A, NRGN, CASP8, CALR, MDK, KLF13, WFDC2, ANXA4, MAL, MKNK1, PLAU, DHRS2, IL1R1, AQP3, HOPX, MT1E, MMP7, CST3, CYP26B1, DIAPH1, XAF1,
PEA15, GPX1, PCK1, MBOAT7, SPON1, LTBP3, CYP1B1, MT1M, MAGEA12, MSX1, ARHGAP29, AR, CALCOCO2, SLC3A1, DSTN, DMXL2, HOXC6, EFEMP1, S100A12, CYFIP1, S100A10, GJA1, COMP, LOXL2, BANK1,
CD59, TKTL1, PCSK5, GOLGA8A, POLR1C, CLEC11A, CES1, PPBP, FBXL5, IRS2, ANXA11, NBPF10, HBB, EHF, TNFRSF25, NPRL2, CD40, BAD, LYPD1, NETO2, RPA3, TBL1XR1, S100A8, TACSTD2, GRB7,
CAMP, ANPEP, CDK14, REG3A, TMEM106C, GRAMD1C, F13A1, MT1F, COL5A2, CHST1, VTCN1, RHOB, RAB11FIP1, S100P, POLE2, PRPF4, HOXB7, GRHPR, PNKP, TPD52L1, PILRB, PALMD, AMIGO2, SYBU, RRS1,
LY6E, MT1HL1, ANXA1, SLC39A6, SMC1A, CLC, GCLM, NAT1, ASPH, SIK1, RAB25, FCGRT, EML3, NFAT5, MAGEA3, POLE3, KIAA0753, CPM, TPM4, MME, CASP7, CST6, IGFBP2, ITGB3, KRT18,
SLC31A2, RESF1, ADIRF, PTGES, PAPSS1, TNFAIP2, CIAO3, PLXNB2, OFD1, GNLY, SERPING1, HOXB6, STAT6, TRAM1, IRS1, TMBIM1, PF4, CNDP2, PGGHG, LAMB2, ENC1, PIP, ISLR, SOX17, S100A9,
TCN1, CHN1, MT1G, CYBB, LGALS2, PRR15L, DNAJA1, STEAP1, CEACAM6, ZNF586, MMD, HSD11B1, CA2, CCK, CD9, NPY1R, ITK, PSIP1, SERPINA1, TNFSF10, ETNK1, GBA3, CAV2, ZNF395, CSF2RB,
NOTCH3, ELF3, SGK1, SLC1A1, MT2A, RASGRP1, PSD3, IFI6, CLDND1, AGRN, TRIM2, ADM, PALLD, ERAP2, BHLHE41, HAPLN1, APOL1, SMAD6, HOXC10, MT1H, UBE2L6, TSPYL5, QPCT

Gene list: 5-FP
